Organism: Mus musculus
Source: Enrichr library HDSigDB Mouse 2021
Set type: gene signatures collected for Huntington's disease research
Resource: https://www.hdinhd.org/

Genes (816):
Amhr2, Grik1, Creb3l3, Agap1, Mitf, Calb1, Ermap, Morc1, Meiob, Tlx3, H2ac13, Lrrtm1, Cdhr3, Crisp4, Pglyrp3, Sparcl1, Ddit4, Fcrla, Tpsb2, Kit, Rnf182, Hoxb6, Cenpa, Bcl2l15, Baiap2l2,
Tcf7, Emilin3, Rbmxl2, Cdh23, Lat, Spink5, Sox6, Doc2a, Adgrf2, Cimap3, S100a8, Mims2, H3c15, Apcs, Wfikkn1, Crym, Adra1a, Hjurp, Ccdc89, Cntn6, Cx3cr1, Vat1l, Ap1g2, Tet3, Trpc4,
Prtn3, Gkn2, Barx1, Lca5, Lmna, Tat, Fzd4, Btg4, Wipi1, Asb17, Mboat2, Galnt5, Krtap10-30, Xk, Igfl3, Plin2, Dnajc6, Syt7, Isx, Camk1, Hmcn1, Trbv19, Ak1, H3c13, Tspo2,
Nhlrc4, Ndfip2, Mael, Lef1, Ctsb, Gfod1, Atp4b, Smpx, Cnn1, Epb42, Bcl11b, Tacc2, Pcdh7, Kazn, Ccnb2, Ptprr, Nedd4l, Ndst3, Pck1, Cntnap1, Large2, Atp1b4, Trio, Slc6a6, Grin2a,
Rtn1, Id2, Arl4a, Tlcd4, Prdm13, Ugcg, Exoc3l2, Gpr155, Fam89a, Aqp3, Trpv5, Grm8, Dnah9, Nr4a2, Tst, Gkn1, Bnip3l, Tas1r2, St8sia1, Blvrb, Diaph3, Epn3, Cd86, Gdf15, Sycp1,
Dnai4, Nts, Gata1, Unc45b, Snx9, Ppm1e, Cdkn1a, Dtnb, H2aj, Amigo2, Strip2, Cdh1, Tubal3, Kcnh2, Trim29, Efs, Ldb1, Dlg2, Cfhr1, Ell2, Cdh6, Cpm, Csgalnact1, Tecrl, Slc22a23,
Drc3, Rtbdn, Npc1l1, Hey1, Celsr1, Pde4a, Aurka, Plekhh3, S100a3, Chn1, Rrad, Kif5a, Timp3, Tsc22d3, Scn5a, Igdcc4, Eif5a2, Nanos2, Tmc5, Dnajb13, Ssx2ip, Igfbp4, Slc10a4, AW551984, Mgarp,
Acta1, Slc6a9, Krtap9-21, Vwa1, Mybpc1, Egflam, Sowahc, H2bc15, Pebp4, Gper1, Smr3a, Osbpl6, Tpst2, Asxl3, Tubb2a, Cdk15, Pp2d1, Ntn1, Mxi1, Col23a1, Slc6a14, Pappa2, Ncs1, H4c2, Rictor,
Adgrl4, Ier3, Hk1, Crisp1, Pon1, Miox, Asap1, Ptpru, Ripor1, Mgat3, Lep, Itgb4, Syngr4, Rab6b, Kif26b, Slc6a19, Nfib, Kctd7, Enpp3, H2bc6, Il1rn, Myo3a, Chrdl2, Arpp21, Gab1,
Tnfsf9, Sh2d4b, Bche, Pdzk1ip1, Nckap1, Mospd3, Ccdc121rt2, Myo10, Slc14a1, Ypel4, Ptger3, Krt17, Mtss1, Hipk1, Srebf1, Kif2b, Fkbp1b, Trim10, Plec, Tgm2, Lhx2, Gast, Arg1, Ddx43, Tead1,
Entpd1, Ccr10, Nfia, Ltf, Mical2, Cast, Caps2, Ppp2r5b, Tmeff2, Ntrk1, Krt9, Slc35d3, Cfap300, Khk, Bhmt1b, Caprin2, Tpsg1, Slc39a2, Neil1, Defa31, Lyve1, Cfap47, H2bc14, Ipp, Rap1gap,
Sgk1, Rgs20, Hif3a, Cd70, Htr3a, Mmp3, Gas2l3, Alas2, Ifi27l2b, Snx24, Ccdc57, Dgkb, Fkbp5, Ifna14, Ndufa10, Adh7, Frmd8, Trim15, Cxadr, Izumo1, Cnksr3, Dlgap5, Cbln1, Emp2, Dennd1a,
Tpm1, Lxn, Hrk, Dmtn, Grap2, Tubb2b, Dnaja4, Galr2, Agbl4, Epb41l1, Adamts18, Alkbh7, Gnb1l, Cbx7, Lcn2, Ctsl, Cd163, Dusp1, Fhdc1, Nid1, Epn2, Rem2, Myt1l, Ndfip1, Mvb12b,
Iqsec1, Nhlh2, Gal, Alox12, Myo1d, Mtus2, Itga1, Fcho2, Sprr3, Samd12, Afdn, Agfg2, Gfi1b, Rai2, Dlc1, Elane, Aanat, Acsl6, Gad1, Reln, Il13, Tfpi, Pkd2l1, Ryr3, Il2,
Snx5, Prkab1, Sirpa, Mob3b, Lgals7, Cfap43, Gadl1, Gstt1, Kcnk1, Itsn2, Slitrk3, Grik3, Cd28, Rabgef1, Blzf1, C2cd3, Tmcc2, Arl15, Il23a, Hs3st2, Akap4, Fbln7, Cemip2, Add2, Lrrc75a,
Tmbim1, Dhrs3, Slc44a2, Nid2, Abca1, Dusp21, Kat2b, Slc30a10, Creb3l1, Per1, Uts2b, Lif, Tlx1, Prr19, Rbm33, Arhgap8, Btrc, Crybb1, Lmod3, Cryba4, Mpp1, Sack1f, Fndc11, Nr1h4, Kel,
Ros1, Hagh, Ptk2, Hemgn, H4c6, Ahsp, Alox5, G0s2, Lbh, Ephb4, Fdxr, Tnfrsf19, Aff2, Rbm47, Bik, Ppp1r1b, Gzmm, Enthd1, Dgki, Cdc42ep4, Cldn11, Lrp11, Sack1d, Ccn1, Glp2r,
Slc18b1, Pdlim2, Clcn4, Klhdc8a, Ppp2r5c, Ubxn6, Hmox1, Plk1, Nup62cl, Klhdc8b, Fam81b, Fam178b, Ccnd1, Kazald1, Sdc3, Tubb1, Id4, Dst, Pnmt, Krt19, Sptb, Rarres1, Prkar2b, Gypa, Fam47e,
Cav2, Hes5, Col6a5, Sgpp1, H3c2, Gdpd1, Pdyn, Icam4, Abcb5, Fut1, Corin, Egr1, Pbk, Fbxo7, Lrp10, Zic1, Osbp2, Has3, Pmp22, Trim17, Crnn, Bpi, Micall2, Chrna1, Lgr5,
Spib, Cbs, Rgl3, Cela2a, Nub1, Selenbp1, L1cam, Dsg3, Ppox, Ccnb1, Tubg2, Sh3rf2, Itgbl1, Ceacam2, Lrig3, Trak2, Fam162b, Sst, Trim63, Golm1, Sema6d, Ptprk, Cpox, Slc35f6, Csf1,
Sppl2c, Usp32, R3hdml, C2cd2l, Greb1l, Gnrhr, Pif1, Lpar5, Myl4, Klf3, Rnase1, Cdkn2a, Igsf3, Saxo5, Spaca7, Inka2, Tnxb, Pklr, Lrrc2, Wscd2, Hmbs, Sorbs1, Slc11a2, Gmpr, Ankrd2,
Slc26a3, Chst2, Nupr1, Reep5, Asic4, Hsd17b12, Cr1l, Mrgprb3, Pced1b, Ciita, Hfe, Wnk1, Ephx1, Slco2b1, Grhl1, Rgcc, Evi5, Pcsk9, Krtap2-21, Eddm3b, Serpine1, Clec1b, Plpp4, Rbpms2, Egfr,
H2ac23, Cfap20dc, Purg, Tfr2, Npb, Serp2, Pkdcc, Rgs16, Fsip2, Chd7, Cyp1b1, St6galnac1, Fcgr2b, Slc44a5, Ibsp, S100a9, Clcn3, Pou1f1, Slc6a8, Apcdd1, Myh10, Arhgef37, Septin10, Abcb6, Rmdn2,
Lrp1, Slc25a37, Raph1, Lcor, Tubb4b, Jup, Klhl1, Irf6, Plac1, Pdzk1, Pi4k2a, Sec14l2, Crabp1, Plpp6, Ptgis, Slc25a21, Tigd3, Ank1, Rims3, Jazf1, Tnfsf11, Ttll2, Krt82, Acsbg1, Sack1a,
Niban2, Atp11b, Dnajc13, Atp7b, Cavin3, Adamts3, Pf4, Chst1, Krt222, C5ar2, Clcnkb, Grin2b, Epor, Rdh10, Abca13, Mrap2, Hpgd, Rabgap1l, Rgs4, Hspa2, Nmu, Pde4c, Mafb, Avpi1, Trib2,
Ddit4l, Plek2, Fgfr3, Arhgap6, Timp1, Crisp2, Kcnk6, Syce1, Rtp1, Ddn, Eps8, Phospho1, Epcam, Marveld2, Dcaf6, Ano1, Slc2a13, Golm2, Bcar1, Stkld1, Fabp7, Cttn, Phkg1, Lama5, Bod1,
Tle1, Gstm2, Klf1, Ubxn10, Map4, Plxnb3, Hes6, Atp1b2, Prg3, Otud7a, Kif26a, Ppbp, Zar1, Il1r2, Espn, Tmem47, Pgf, Prg2, Slc39a12, Pon3, Ubac1, H2ac12, Mast4, Spo11, Bnc1,
Slc4a1, Steap3, Creg2, A4galt, Eya3, Ankrd45, Sfmbt1, Chst5, Gadd45g, H4c14, Crb2, Susd4, Smoc2, Gpnmb, Sdhd, Nrcam, Cbll1, Shisa4, Lamb3, Mmp10, Eva1a, Il27, H3c6, Bag3, Paqr9,
Sycp2l, Rgr, Leprot, Igf2r, Snx8, Ccrl2, Sec14l4, Cd3e, Rhd, Casp12, Scin, Calb2, Pcdhac1, Inf2, B3galt5, Mtmr7, Cxcr3, Ntng1, Gngt1, Fech, Krt2, Krtap10-4, S100a6, Themis2, Zbtb32,
Arhgef4, Aifm2, Tgfb2, Eps8l1, Adamts20, Cyp7a1, Asz1, Ccdc50, Ccl11, Mindy3, Flcn, Reps2, Hcrtr2, Sema4b, Shisa7, Bcl2l11, Rhag, Dennd2a, Cd274, Fetub, Mbnl2, Numbl, Tex12, Ankrd53, Chrna9,
Zfpm2, Cenpe, H2ac4, Dock9, Fbxo40, Kremen1, Cacna2d1, Smim5, Dpf3, Fam171a1, Ldlrad3, Fcrl1, Baat, Gpr62, S100a10, Scgb1c1, P2rx2, Slc2a1, Dach2, Ammecr1, Lgals3, Pkhd1l1, Slc44a4, Oprm1, Tbx3,
Itsn1, Serpinb13, Cnnm2, Lix1, Trpm3, Minpp1, Hmmr, Abhd5, Acsf3, Tmod1, Vrk3, Fhl2, Ubash3a, Tcf25, Pou4f1, Fgfr2, Eya4, Neo1, Thbs1, Mov10l1, Ccdc68, Scg2, Rfesd, Slc38a11, Cdh11,
Sh3tc2, Krt75, Ripor3, Nos3, Slc18a1, Pros1, Spta1, Snx21, Zic4, Npl, Lepr, Myf5, Efcab11, Rgs7, Cnrip1, Rnf128

Set: Genes Up-Regulated During Hematopoietic Differentiation PMID19128795
Study: PMID:19128795
